Organism: Mus musculus (genes given as human orthologs)
Source: Harmonizome dataset RummaGEO Gene Perturbation Signatures
Set type: gene perturbation
Association: gene-gene perturbation associations by differential expression of genes across RNA-seq samples from NCBI GEO
Measurement: gene expression by RNA-seq

Increased expression (36):
- C1RL (complement C1r subcomponent like)
- SERPINF2 (serpin family F member 2)
- HCRTR2 (hypocretin receptor 2)
- APOH (apolipoprotein H)
- FAM8A1 (family with sequence similarity 8 member A1)
- SCP2 (sterol carrier protein 2)
- CAPN8 (calpain 8)
- DHRS1 (dehydrogenase/reductase 1)
- SDC2 (syndecan 2)
- KYNU (kynureninase)
- PPM1B (protein phosphatase, Mg2+/Mn2+ dependent 1B)
- TRIP4 (thyroid hormone receptor interactor 4)
- RTP3 (receptor transporter protein 3)
- FAABTP (fatty acid amide binding transmembrane protein)
- TDO2 (tryptophan 2,3-dioxygenase)
- PDCD4 (programmed cell death 4)
- DEPDC7 (DEP domain containing 7)
- GPC1 (glypican 1)
- TXNDC15 (thioredoxin domain containing 15)
- STARD4 (StAR related lipid transfer domain containing 4)
- TCAIM (T cell activation inhibitor, mitochondrial)
- FBXO9 (F-box protein 9)
- EI24 (EI24 autophagy associated transmembrane protein)
- LRIG1 (leucine rich repeats and immunoglobulin like domains 1)
- ALAS2 (5'-aminolevulinate synthase 2)
- ETFBKMT (electron transfer flavoprotein subunit beta lysine methyltransferase)
- IDI1 (isopentenyl-diphosphate delta isomerase 1)
- CISD2 (CDGSH iron sulfur domain 2)
- SDR9C7 (short chain dehydrogenase/reductase family 9C member 7)
- ABHD17C (abhydrolase domain containing 17C, depalmitoylase)
- HSD17B7 (hydroxysteroid 17-beta dehydrogenase 7)
- HABP4 (hyaluronan binding protein 4)
- NABP2 (nucleic acid binding protein 2)
- SLC30A5 (solute carrier family 30 member 5)
- HSD11B1 (hydroxysteroid 11-beta dehydrogenase 1)
- IL1RAP (interleukin 1 receptor accessory protein)

Decreased expression (182):
ABCC1, ABCG1, ABHD2, ABLIM1, ABR, ACAA1, ACER3, ADCY7, ADGRE5, AMPH, ANO6, ANXA9, APAF1, ARMCX4, ARRB2, ATP8B2, ATP9A, AXL, B4GALT6, BCL2, BGN, C3AR1, CA2, CACNA2D1, CAPG,
CBLB, CCL17, CCL20, CCND1, CCND2, CD14, CD276, CD34, CD38, CD44, CD86, CFAP73, CHMP4C, CIDEC, CLDN7, CLSTN1, COL3A1, COL4A1, COL4A2, COL5A1, COTL1, CYBA, CYBB, DDR1, DMPK,
DOCK2, DRC2, EHD4, EHHADH, EIF2S3, ENC1, ENTPD2, EZR, FABP5, FAM78A, FBLIM1, FGF13, FLNA, FSD1L, GAL3ST1, GLIS2, GLOD5, GLTP, GOLM2, GPR31, GPRASP3, GRAMD1B, HACD4, HCLS1, HK2,
HSPA12A, IFT57, IL10RB, IQGAP1, ITGA2, ITGAL, ITGB2, KCTD12, KIAA0930, LAMA5, LAMB1, LAMC1, LAPTM5, LDAF1, LEPR, LGMN, LIMCH1, LPCAT2, LPL, LST1, LTBP3, LY6D, MAP1S, MAPK11, MARCKS,
MFAP4, MGAT4A, MICALL2, MICU2, MLPH, MS4A7, MSN, MYO1F, NCF1, NCKAP1L, NEXMIF, NIN, NLRP3, NTRK2, ODAD1, OSBPL3, OSBPL7, OTULINL, PACC1, PAK1, PAK6, PDE4A, PHLDB1, PIK3CD, PIP4K2A,
PITPNM1, PKHD1, PLA2G4A, PLA2G6, PLCG2, PLD3, PLEKHG2, PLIN4, PLTP, PPP1R18, PPP1R9B, PRKAB2, PTCHD1, PTGS1, PTPRC, PYGO1, RAB34, RASAL1, RASSF4, RCSD1, RHBDF1, RINL, RNF145, SEPTIN8, SESTD1,
SH3BP1, SH3PXD2B, SLC15A3, SMPDL3A, SMTNL2, SPARC, STK10, STK39, SUFU, SYK, SYNGAP1, SYNPO, SYNPO2, TCAF1, TEP1, TIPE2, TM6SF1, TMC8, TMEM106A, TMEM132A, TMSB4X, TRERF1, TTC3, TTYH3, UBE2D1,
UCP2, UNC119, UNC5B, VAV1, VNN1, ZMYND15, ZNF532

Gene list: GSE200352_9_v_3_pparg_mouse
f n c liver gender female control mouse diet high fat (18 weeks) followed 16 weeks cholestrol fructose disease state non alcoholic steatohepatitis vs hf ko liver gender male hepatocyte specfic ppargamma 16 weeks high fat diet (34 weeks) disease state steatosis (RummaGEO, )
Study: GSE200352
Link: https://rummageo.com/term-search?q=GSE200352
